DCAF5
Homo sapiens, CM4AI KOLF21J CRISPRi Gene Perturbation Atlas, Harmonizome

Up-regulated genes (206):
ABCB9, ABCC11, ACTL8, AFDN, AGAP2, AGTR1, AIMP2, AMER3, ANGPTL6, ANKRD34A, ANXA8, APOBEC4, APOL1, AQP6, ARHGAP25, ATOH1, ATP6V1G2, ATP7A, ATRAID, AVPR1B, BLNK, BZW1, C10orf67, C1orf105, C1QL2,
C3AR1, C8orf74, CA6, CABP5, CALML6, CAMK2A, CAPNS1, CBR3, CCL17, CCNI2, CDK6, CEBPA, CEP295NL, CEP72, CFAP206, CFAP61, CFHR4, CNTFR, COL15A1, COPZ2, COX20, COX6A2, CPA3, CPB1, CPHXL2,
CST4, CTSF, CTXND1, CXCL14, CYP1A1, CYTH4, DBX2, DIAPH2, DPYSL3, DSPP, DUSP29, DYNAP, DYRK1A, EMC3, ERAS, ERICH6B, EXOC3L1, FAM209B, FCMR, FCRL5, FFAR4, FIMP1, FNIP1, FYB1, GALNTL5,
GARIN6, GATA5, GBP6, GJC2, GOLGA6A, GPR150, GSTM3, GYPB, HIBCH, HIRIP3, HK3, HLA-DQA1, HLA-G, HOATZ, IGFL3, IL36G, IL4, IL5RA, IL9R, ITGA10, ITGB7, JMJD7, KCNE3, KLF13, KLHL33,
KRT222, LDLR, LGI1, LGI2, LGR5, LOC124903317, LOC124903372, LRRN2, LSM14B, MAGEA9B, MAJIN, MAP3K13, MCHR1, METTL21C, MFAP5, MIA, MINAR2, MINDY4B, MMP10, MNX1, MPRIP, MSANTD4, MSGN1, MUC22, NDP,
NIM1K, NOTCH2NLB, NR1H4, NR1I3, NWD2, NYAP2, OOSP3, OR2AJ1, OR52E5, P2RX3, PADI6, PDE5A, PDK2, PIWIL3, PLAAT2, PLEK2, PLN, POLR3C, POTEF, PPP1R9B, PRDM12, PRIM1, PRRT4, RBP4, RDH8,
RFXANK, RGPD4, RPL36AL, RS1, RSAD2, RTL5, RUFY4, S100A5, SCNN1B, SELE, SETBP1, SFTPB, SGPP2, SHISA3, SLC13A2, SLC22A10, SLC22A9, SLC71A2, SMPDL3B, SMPX, SNN, SP9, SPATA22, SPATA31G1, SPATA46,
SPDYE11, SPOCK1, STS, SYT15, TAL2, TAX1BP1, TBC1D10C, TBC1D2B, TBC1D8, TCEAL3, TFAP2A, TINAG, TMEM86A, TMPRSS6, TNFSF10, TNNT1, TPPP, TPTE, TRADD, TRMT61B, TSSK3, TTC9B, TUBB1, UCP1, UNC45B,
USH1G, USP51, VCAM1, VSTM2A, VWA7, ZAN
